Gene list: HOXA11
Species: Homo sapiens
Database: Harmonizome dataset CM4AI KOLF21J CRISPRi Gene Perturbation Atlas
Description: homeobox A11. In vertebrates, the genes encoding the class of transcription factors called homeobox genes are found in clusters named A, B, C, and D on four separate chromosomes. Expression of these proteins is spatially and temporally regulated during embryonic development. This gene is part of the A cluster on chromosome 7 and encodes a DNA-binding transcription factor which may regulate gene expression, morphogenesis, and differentiation. This gene is involved in the regulation of uterine development and is required for female fertility. Mutations in this gene can cause radio-ulnar synostosis with amegakaryocytic thrombocytopenia. [provided by RefSeq, Jul 2008] (NCBI Entrez Gene Database, 3207)
Set type: gene perturbation
Association: gene-gene perturbation associations by differential expression of gene A following perturbation of gene B
Measurement: gene expression by RNA-seq

Increased expression (220):
PRDM9, ZPLD1, GPX2, CROCC2, GYPB, CDHR4, ARR3, XCL1, BATF2, MUC19, AZGP1, PPEF2, C8orf48, APOC2, CPB1, ZNF98, CCN5, SMIM43, RIIAD1, EVI2A, PITX2, ETV3L, SLC5A9, TDRD10, ENTHD1,
KLRK1, TNNI2, PRELP, TBX15, ADRB2, PNMA5, PDIA2, PCDHB6, CD209, PRODH2, PLIN4, NANOS2, OR10A3, SP7, LMBRD1, AIRE, SP6, HMX3, CSNK2A3, FAM181A, MAS1, STEAP4, UMODL1, UBA7, SLC25A45,
CDKN2B, LYVE1, OLIG1, TUBB1, GRIA2, GABRA4, TNS4, ERAP2, SPATA31H1, GPR33, CXCL13, SLC2A5, TMPRSS3, PAPOLB, RNF183, CNTN3, LTK, PCDHGC3, GPX5, ROPN1B, SPEGNB, SMIM35, CIBAR2, EZHIP, CFAP276,
SEPTIN12, FLACC1, KASH5, DEFB108B, GPR132, FGFBP1, ACOT4, IZUMO4, SPMAP1, FAM153A, SLC22A10, MS4A6E, SLC6A18, HTR6, GPR52, TLE6, TNFRSF17, ALG10B, GJD2, PIWIL1, C1QTNF9, CFAP45, RNF113B, MIP, TLR7,
DAO, PI16, ART1, CCL27, SERPINA5, GFI1B, PCDHGB4, HSF4, RORC, FCN3, FOSB, TBC1D10C, DMTN, CYTH3, CSF1R, PCDHGA2, TRADD, AKR1B10, APLNR, RGS4, DGCR6, SMIM23, CATIP, MAP3K19, RSPH10B,
CHIT1, S100A14, ITGA11, SYNE3, IL9R, KLHL41, DLX3, CLDN34, SLC22A24, TBC1D26, SERPINB3, RANBP3L, WFDC6, GBX2, SLC17A1, OR4M2, MYOZ2, PRND, GSDMC, MAGEC3, NR1D1, CD22, GRM6, CFI, OTULIN,
ANXA8, DRD1, NUTM2B, POTEI, FUT6, PCDHAC1, CHRM4, FGF17, GJB6, ASAH2, CETP, PTPN7, LAMB3, TGM6, AOC1, STYXL1, TENM4, CD81, SMARCA5, DCLK3, ZGLP1, MC1R, PCDH20, CPNE7, PSPC1,
DHDH, YY1, ITPR3, DENND4A, ORM2, TPH1, C17orf67, AMPD2, YDJC, CPNE5, PPM1G, RBFOX2, ATP10A, COL5A1, PNMA8C, EIF3A, PLA2R1, CCDC97, ARPC4, CD99L2, CLN5, S100B, OXT, RAD54L, TARBP2,
KLRG1, AFF1, SOCS5, CCNL2, F13A1, SCFD1, KLHL3, TUT1, SEPTIN9, DRAXIN, SMO, NUP214, SLC25A21, PTCHD1, GBF1, HPS3, TENT5B, CRTC3, SOX5, CCNH

Decreased expression (96):
IL4I1 NME5 IAPP VTCN1 BMP8B ASPA POSTN FOXJ3 HBEGF GRM7 SLCO1C1 TRPM7 NOS2 C1orf202 FAM3D ACTL8 GLYATL1B MUCL3 DEUP1 DNAI7 NIBAN3 MLANA PRG4 MMD2 ARHGAP15
ABHD15 RPS15 ZNF471 KLF2 RRP9 FIBP MOB1B CLEC4C ITGA10 CD248 SUPT4H1 P2RX2 IGF1 CTSS CLIC5 EFCAB12 PLCD4 TTC29 IGFBP2 TNNI1 XK CETN3 JMJD4 DOC2A ZFAND2A
OGDHL ANAPC5 COL6A6 ECHDC3 CELSR1 CEP128 LRRC42 PDCD7 MPP2 UBE2S ZEB1 LIPG BSPRY RAB39A DPH1 ING5 PTPRM TRAM1L1 MYG1 HDGFL2 CIAO3 CFAP57 LRCH3 COX7A2L FBN1
PPIB COQ8B GPR87 DIO1 IMPA2 UNC80 BOD1 SLCO2A1 CYTL1 THAP5 BRINP1 NRM MAP1S MTRFR SPAG16 SCNN1A DDX50 GRIK3 APOO PARP12 ADCK2
